GRIK5
Homo sapiens, CM4AI KOLF21J CRISPRi Gene Perturbation Atlas, Harmonizome

Up-regulated genes (223):
GFRAL, ETDB, CNOT4, FABP4, POTEF, CFAP184, HSPA6, ASB17, DEFB109B, LARP6, HPGDS, OC90, SLC22A7, WDR93, LY6L, OR2A25, EPO, PADI1, OTOP3, PPP1R2B, FAM25C, TSLIG3C, RD3, MMP12, PNPLA1,
CTSS, PLGLB2, LANCL3, LRRIQ4, RABGAP1, C5, C1QTNF8, C6, DHH, LPO, PLA2G2C, RS1, DUXB, PLPP4, CELA2A, COXFA4L2, CCR7, SEC14L3, ESAM, MYH13, EPX, MDFIC, RNASE11, CCDC88A, NUCB1,
ARID3A, OSGIN1, NTRK1, SLC27A6, IL10RA, RNF17, C22orf42, CATSPERH, GLT8D2, UGT1A8, SLC25A41, SHCBP1L, ABCA4, APOL1, ZNF296, ABRAXAS1, HES7, PSMB5, UTS2, HSPB8, BTBD16, TRIM15, GLRX3, ST18, KIF15,
MAGEB1, OAS2, ANXA2, SLX1B, TWIST1, SH3BGRL, PRSS33, OR9H1, PRKCD, RBMXL2, FAM162A, PAPPA2, PTPRC, GBP1, PSD2, CLDN22, SF3A3, MEIG1, CYP26B1, MRM2, NCBP2L, LRRC25, MAGEA12, CFHR3, MZF1,
CIMIP6, ACY3, LGALS2, TEX51, IGFBP2, HTR2A, HES2, P2RY8, MED24, SLC39A4, FTSJ1, PDCD1, SULT1C3, PCDHAC2, RAB5A, TMEM191B, CPNE6, DET1, CRYGA, SPATA9, H1-6, OR10G4, RGS5, SH3TC1, PIGW,
TM9SF3, UNC13C, MOV10L1, STPG2, TNFRSF19, MAGEB17, CLDND1, CCL27, ANGPTL3, GALNT5, RTL9, B4GALNT1, SLC30A2, CARNS1, HHIPL2, ADRB1, RNASE4, KAZALD1, TMCO2, PCDHAC1, SLC6A4, MYO7B, NEUROD2, MAS1, NANOS3,
GNB3, SLC39A5, CARD16, CLEC2A, AK5, ALAS2, APOF, NPBWR1, TTC9B, RNF133, FGF21, PCDH8, FAIM2, KRT3, UGT2A1, PENK, BDKRB1, TNFRSF9, EHMT1, VAV1, BIRC3, ADGB, UCP3, DNAI7, ADCY2,
ZNF835, DYNAP, RTN4RL1, KRABD3, MUC16, EFCAB9, GPT, VCX, UBE2U, SPDEF, LTB, C11orf97, FOXP3, GRK5, IL2RB, SOAT2, TIMP1, TBC1D28, FOXA1, RTP4, CD4, ARL14EPL, WFDC11, CABP7, SOX18,
LHB, FAM90A24, POSTN, CCDC166, A1CF, F2RL3, OR52D1, GPR85, TEKT5, YIPF5, PODNL1, ETFDH, FSCN2, GABBR1, TSPAN5, FYB2, NOL11, SLC17A3, FMR1NB, NPY2R, AQP7, SDR16C5, SAA4
